Organism: Homo sapiens
Source: Enrichr library LINCS L1000 Chem Pert
Set type: genes differentially expressed after treatment with a drug or compound
Resource: https://clue.io/

Up-regulated or higher (44):
SLC27A3, HSP90B1, AASS, AQP1, UBQLN2, ARHGAP33, NOC2L, HSPH1, FOSL2, ARL6IP1, PHGDH, TAF4, UTP14A, EN1, ABR, HLF, KLHL21, TGFB2, UBE2C, CNOT3, HADHA, IGHM, DICER1, CNOT8, ATP1A1,
CCR9, CLEC16A, HLTF, CD44, COPZ2, ZNF586, IFI44L, SZRD1, RPAP1, PTK2B, MNAT1, POLG2, AP2S1, ARHGAP35, HEBP1, POLD4, FOXC2, BCLAF1, CASP1

Down-regulated or lower (23):
- ALOX5AP (arachidonate 5-lipoxygenase activating protein)
- ANXA11 (annexin A11)
- API5 (apoptosis inhibitor 5)
- APOOL (apolipoprotein O like)
- ASAP3 (ArfGAP with SH3 domain, ankyrin repeat and PH domain 3)
- ASCL1 (achaete-scute family bHLH transcription factor 1)
- C2 (complement C2)
- CCDC33 (coiled-coil domain containing 33)
- CCDC40 (coiled-coil domain 40 molecular ruler complex subunit)
- CDK10 (cyclin dependent kinase 10)
- CXCL2 (C-X-C motif chemokine ligand 2)
- DCP1A (decapping mRNA 1A)
- DLD (dihydrolipoamide dehydrogenase)
- GNB1 (G protein subunit beta 1)
- HSPA1A (heat shock protein family A (Hsp70) member 1A)
- KCND3 (potassium voltage-gated channel subfamily D member 3)
- KCNS3 (potassium voltage-gated channel modifier subfamily S member 3)
- KIF14 (kinesin family member 14)
- NRXN2 (neurexin 2)
- OR10J1 (olfactory receptor family 10 subfamily J member 1)
- PEBP1 (phosphatidylethanolamine binding protein 1)
- PPP1R7 (protein phosphatase 1 regulatory subunit 7)
- SERPINA6 (serpin family A member 6)

Gene set: CPC010 A375 6H-BRD-K27169919-10.0
